Gene set: LJP008 A549 24H-(+)-JQ1-1.11
Species: Homo sapiens
Database: Enrichr library LINCS L1000 Chem Pert
Set type: genes differentially expressed after treatment with a drug or compound
Resource: https://clue.io/

Up-regulated or higher (35):
LAMP1, KLF5, H2BC8, MSMB, ITGA6, KRT15, EFNB2, SCGB1A1, FOXN3, FXYD3, TACSTD2, H2BC4, H2AC6, TXNIP, CCDC85B, CPA3, PTCH1, MAF, ABCC5, NDNF, PAPSS1, FBP1, MCAM, CDC50B, IMPDH2,
AKR7A2, ADI1, RAB11FIP1, CIRBP, F3, KRT5, IL13RA2, PRR15L, ZCCHC14, CALM1

Down-regulated or lower (72):
- GLRX (glutaredoxin)
- SLC16A7 (solute carrier family 16 member 7)
- ST3GAL5 (ST3 beta-galactoside alpha-2,3-sialyltransferase 5)
- PDLIM2 (PDZ and LIM domain 2)
- GDF15 (growth differentiation factor 15)
- VCAM1 (vascular cell adhesion molecule 1)
- TNNT1 (troponin T1, slow skeletal type)
- WSB2 (WD repeat and SOCS box containing 2)
- CCL2 (C-C motif chemokine ligand 2)
- SEZ6L2 (seizure related 6 homolog like 2)
- HOXB7 (homeobox B7)
- CAPN2 (calpain 2)
- GUCY1A1 (guanylate cyclase 1 soluble subunit alpha 1)
- LOC100505650
- EDN1 (endothelin 1)
- PYCR1 (pyrroline-5-carboxylate reductase 1)
- SLC3A1 (solute carrier family 3 member 1)
- NNMT (nicotinamide N-methyltransferase)
- CP (ceruloplasmin)
- SNAP25 (synaptosome associated protein 25)
- CRYZ (crystallin zeta)
- FGB (fibrinogen beta chain)
- VCAN (versican)
- BICC1 (BicC family RNA binding protein 1)
- BMP2 (bone morphogenetic protein 2)
- CA12 (carbonic anhydrase 12)
- LY6E (lymphocyte antigen 6 family member E)
- NRP1 (neuropilin 1)
- TNFAIP8 (TNF alpha induced protein 8)
- DKK1 (dickkopf Wnt signaling pathway inhibitor 1)
- SH3BGRL3 (SH3 domain binding glutamate rich protein like 3)
- TNFAIP6 (TNF alpha induced protein 6)
- RGS2 (regulator of G protein signaling 2)
- ENPEP (glutamyl aminopeptidase)
- HMOX1 (heme oxygenase 1)
- EMP3 (epithelial membrane protein 3 (MAM blood group))
- NUAK1 (NUAK family kinase 1)
- DEFB1 (defensin beta 1)
- MUC16 (mucin 16, cell surface associated)
- FXYD2 (FXYD domain containing ion transport regulator 2)
- ACAA2 (acetyl-CoA acyltransferase 2)
- RDX (radixin)
- TPM4 (tropomyosin 4)
- CFLAR (CASP8 and FADD like apoptosis regulator)
- MYRF (myelin regulatory factor)
- SLC4A4 (solute carrier family 4 member 4)
- PTGS2 (prostaglandin-endoperoxide synthase 2)
- SORBS3 (sorbin and SH3 domain containing 3)
- IGFBP3 (insulin like growth factor binding protein 3)
- RASGRP1 (RAS guanyl releasing protein 1)
- FCHO1 (FCH and mu domain containing endocytic adaptor 1)
- NEFL (neurofilament light chain)
- SST (somatostatin)
- CD200 (CD200 molecule)
- DOK5 (docking protein 5)
- GRB14 (growth factor receptor bound protein 14)
- PDE4B (phosphodiesterase 4B)
- KEAP1 (kelch like ECH associated protein 1)
- IL32 (interleukin 32)
- UGT2B28 (UDP glucuronosyltransferase family 2 member B28)
- WT1 (WT1 transcription factor)
- ARL4C (ARF like GTPase 4C)
- GUCY1B1 (guanylate cyclase 1 soluble subunit beta 1)
- SPRY2 (sprouty RTK signaling antagonist 2)
- BICD1 (BICD cargo adaptor 1)
- POLE2 (DNA polymerase epsilon 2, accessory subunit)
- HPGD (15-hydroxyprostaglandin dehydrogenase)
- C1S (complement C1s)
- NPTX1 (neuronal pentraxin 1)
- TPM1 (tropomyosin 1)
- TFPI2 (tissue factor pathway inhibitor 2)
- MLLT11 (MLLT11 transcription factor 7 cofactor)
